MYC KD HUMAN GSE54872 CREEDSID GENE 1307 UP
Homo sapiens, ChEA3 benchmark signatures

Content: genes that go up after a single transcription factor is knocked out, knocked down or overexpressed (GEO study)

Genes (314):
CLSTN2, EYA4, SYT4, RAI2, CCL7, NLGN1, LRP1B, PABPC4L, GPM6B, MYL1, QRICH2, SCGB1D1, CDH10, LEF1, ETV1, PLA2G7, SPON1, CXCR4, PURG, C1QTNF5, LINC00896, HKDC1, GPC6, CALHM5, ANO5,
PCDH20, CDH11, MAB21L1, C1QTNF9, ADGRL3, APOBEC3H, GPC4, ISL1, CIMAP1C, SALL3, GUCY1A1, HFM1, SMIM10, PLA2G4A, TMEM100, SELENOP, SLITRK3, SHISA3, ALKAL2, KEAP1, PCDH7, MYADML2, BEND5, NPTX1, TSPAN31,
FZD10, ADAMTS5, DLX2, EPHA5, EMX2, SOBP, CAND2, DNAAF6, NOL4, FGF9, RSPO2, BCL11A, PLXDC2, TMEM255A, LIN28B, CLC, ECEL1, PIP5K1B, HOXB2, MROH2A, NUDT10, PCSK5, IGHV3-30, BRINP3-DT, FLT1,
CRISP1, PWWP3B, GALR1, KCNJ8, SDC2, ADAMTS3, EMX2OS, NRXN3, DYNLRB2, KRT222, IRS4, NME5, ZCCHC12, SPARCL1, HS3ST5, VSNL1, LYVE1, SMPX, DHRS2, TMTC1, COL2A1, EPHA7, JAG1, SMCO3, TCAM1P,
SATB1, FAT3, LPL, UNC5B, RTL5, JAM2, FGF14-AS2, CALML5, EBF1, PTPRD, THSD7A, IGSF23, LINC01361, GK, CDH4, INHBB, PCSK1, CLEC4C, RPRM, EPSTI1, BMP2, EPHA5-AS1, ADAMTS18, TTTY3, TRIM2,
ID4, SETBP1, MEF2C, IGFBP7, MYH7B, REM2, RGS16, CYP3A4, DAPL1, ZNF536, CYP4X1, RAB39A, CT45A1, NR3C2, FBXL21P, HOXD4, MAPK4, ZNF608, HOXA4, FLRT2, PROK2, CRHBP, SATB2-AS1, KLHL1, CNTN4,
SULF1, CCDC8, NEFL, LOXL1, SLIT2, MFAP2, ZNF428, B3GAT1, FGF16, TUSC1, EPB41L3, CTAG2, GLI3, PAX2, RARB, CASC9, SOX1-OT, PKNOX2, LETR1, FLI1, CHL1, COLEC12, ACTL8, PCDH17, ITGA8,
CYRIA, DLGAP1, SALL1, KIT, DSC3, TRO, TRPS1, TET1, AFF2, FILIP1, IFFO1, ZNF350, JAKMIP2, TFAP2D, SLC2A3, SLC27A6, ZNF300, TMSB15A, KCNJ2, NLRP9, GTSF1, PTCHD1, SULT1C2, DAZL, TMEM45A,
HOXD10, SPANXN3, CDO1, PRSS35, SMOC2, DACH1, TMT1A, PDPN, SLITRK5, TRPA1, AMOT, EBF3, PCDH19, PCDH8, CCDC89, HEY1, ROBO1, SNCA, C1QL3, ITGA4, XIST, CHST9, FAR2, BHLHE41, FMO9P,
HS6ST2, CTTNBP2, RHBDL3, CDRT15, DOK6, PEBP4, AR, IGSF21, KCNB2, XCL1, MGAT3, TSLP, S1PR1, SPARC, LARGE1, BAMBI, CPE, TSHZ3, ZNF649, SYNDIG1, CDH2, ZNF521, RFX6, ADAMTS1, LPAR6,
CCDC85A, FREM1, GPC3, TMEM132B, PMAIP1, CXXC4, KCTD8, SEMA3E, FGF6, UTS2B, GAS1, LRRTM4, SOX2, FZD8, CD101, NWD2, MIXL1, NRCAM, SLC2A14, DACH2, TBX18, PAGE1, BST2, HOXA11-AS, SLC16A14,
ZNF711, SP8, ATP8A2, PRKCB, TMEM229A, FOXF2, APCDD1, ZIC3, ERBB4, ERICH5, GUCY1A2, HNMT, IFI16, CRLF1, PCDH10, HS6ST3, NTS, FRMPD1, HOXA13, TMEM47, GPM6A, FSTL1, SULF2, ZFHX4-AS1, PKD2L1,
WTAPP1, POTEG, TXLNB, SPANXA1, GLT8D2, ELSPBP1, FGF13, BRINP2, AUTS2, CBX2, MLLT11, PCDH9, CCDC140, HOXA9
